Organism: Homo sapiens
Source: Harmonizome dataset Carcinogenome Chemical Perturbation Carcinogenicity Signatures
Set type: small molecule perturbation
Association: gene-small molecule perturbation associations by differential expression of gene following small molecule perturbation
Measurement: gene expression by L1000 assay

Increased expression (826):
LGMN, MCOLN1, CDPF1, ALDOC, DNM1, TBC1D10C, ZDHHC6, FOXO4, PLA2G15, ST3GAL5, H2BC21, PIK3R4, STX1A, DFFA, GNAI2, POLD4, H2BC12, HSPA1A, ALAS1, ZFP36, TAC4, CCND3, NIT1, PTPN1, STIMATE,
AMDHD2, STXBP1, RPS6KA1, MALT1, ARFIP2, HAT1, FCHO1, LRPAP1, EGR1, ATG2A, TMCO1, UBE2L6, CGRRF1, ADRB2, BCL7B, ABCF3, KCTD5, BNIP3L, CARMIL1, TMEM50A, COG7, GTF2A2, TERF2IP, MLLT11, CAB39,
SLC25A4, STXBP2, CORO1A, FBXL12, PPP1R13B, RMC1, WDR47, RFNG, SQSTM1, GFOD1, BORCS6, ABCC5, ID2, CEBPZ, PPARD, PDE6D, SLC25A44, MKNK1, POLG2, DNAJB1, SLC2A6, GRN, CNPY4, TCEA2, ATP6V0B,
UBE3C, SMIM44, SAP130, PHKG2, ABHD4, DHDDS, IGFBP3, KDM3A, TIPARP, CDK7, MNAT1, RSU1, ATP6V0D1, STUB1, H2BC5, ATP6V1E1, AARS1, ZNF646, PEX11A, WIPF2, CCDC92, GPN3, GET1, HERPUD1, GPR162,
ORMDL2, SPEG, PIK3R3, DHX29, MTMR14, MAP3K3, SNIP1, RPS6KB2, FGD6, ZBTB48, CSRNP2, AAMDC, TNFSF12, DUSP6, GOLGA7, TNFSF9, COG2, ELAVL3, CNNM4, SEMA6C, CALM3, GPER1, FRS2, UNC93B1, STAT1,
RBBP5, SLC9A1, STAT3, ADIPOR1, CYP17A1, CTR9, LSR, IQCC, LRP10, SIGIRR, ATP6V1D, KANK3, SHARPIN, SAFB2, YJU2B, CBR1, PAFAH1B3, PRUNE1, ANO10, TKTL1, MAST3, DTX2, TP53BP1, GABARAPL2, MEGF8,
SCYL3, H1-2, KLHL26, IQGAP1, ZDHHC11B, CASP9, P4HTM, ATP6V1H, DHX16, CHUK, ATP1B2, GADD45A, FBRS, SMARCD3, HECTD3, GET3, KCTD13, RPS6KA2, NUP93, CCL2, MSH5, IPO13, PPP1R16B, H2BC4, ABCA7,
ASB6, JADE2, KIF5C, ZCCHC14, YPEL5, H2AC6, SPSB3, CYCS, PIAS3, SETD3, ZNF324, OPLAH, PAF1, H2BC9, ACTR6, UEVLD, SIN3B, CCDC28A, RNMT, TSPYL2, CAND2, KIF2C, WDR19, PFKM, NPDC1,
NLRP2B, CD81, ULBP2, GSTP1, APH1B, DYRK3, CHMP1A, CDK2AP2, MAGEB2, PAOX, UPF2, DRC9, TLE6, ZNF205, RND1, HINFP, GOLGB1, MAPK9, AHDC1, TAF1C, GPR137B, DYNC2I1, MKLN1, CPM, IFT88,
RCE1, MAPK8IP2, SLC35A3, CYB5R1, INTS3, ATP6V0C, NOSIP, PWWP3A, BAMBI, GNB5, TTLL3, CAP1, SOX15, NPC1, NPHS1, UNC13A, TXNL4B, TUFT1, DOHH, RECQL4, GCDH, KCTD17, PARD6A, VPS45, PTAFR,
GSTZ1, UBXN1, CPT2, NR1H2, ADGRD2, TSC22D4, MYO9A, RABGEF1, NFKBIE, SDF2, PARP6, NFS1, NME5, LDHC, H2AC19, EBNA1BP2, GNG7, PRKCD, HSPA1B, LSM1, MAP1S, VPS33B, RBM6, SLC46A3, MAP2K1,
UBE2S, LIN37, TUBA4A, RENBP, SIRT7, ARMCX2, PBXIP1, BBS4, FASTKD5, OSR2, NECAP2, TBC1D15, INTS8, SDK2, ZDHHC13, TNFRSF14, VPS11, SETD1A, CITED2, TRAPPC14, GTF2F1, ATG4B, USP20, FABP3, CRK,
GATA3, NUCB2, SYP, FAM117A, CATSPERH, TRPS1, PRPF18, YY1AP1, DPH2, DHX57, GNB1L, NDUFV1, IL10RB, SCPEP1, PLCB3, FXR2, CYB561, DDX10, EHD4, HS3ST2, GPHRA, SPATA7, WDR44, PEPD, LCMT1,
H2AC7, PPP1R10, ABHD6, UAP1L1, WDR37, GNA11, GAS6, WASHC5, TEX2, DZANK1, VAMP7, TCF15, METTL25B, ZFTRAF1, EXOSC4, GRWD1, AKR7A2, TMEM59L, DPF1, CLCN1, CWC25, FER, CLEC16A, LMBR1L, RRAGC,
FUCA1, HDAC7, POLR1A, CPSF4, ICE1, SH3BP1, KLHL7, AMN, ENPP4, BICRA, SNAP29, EPN2, MARCHF2, ARF3, RUBCN, FBXL18, PHF1, PNPLA2, FBXL15, MICA, TUFM, CMC2, CYTH1, RAB3A, CCL3L3,
VAMP4, DNALI1, BMS1, BBC3, MBD1, H2AC25, APBB1, ARHGEF18, EPCIP, TMEM231, RIC8A, PLPPR2, CALHM2, AKTIP, TRIM11, SOX2, SF3B4, KLF7, WDTC1, YTHDF1, SLAMF1, HMG20B, ADGRL1, CALCOCO1, GMCL1,
MACF1, CALM1, RNF31, AKAP8L, PLCH2, LCN2, PI4K2A, PSMD13, PLK3, SGMS1, PCMT1, RIMS3, MYL10, BBOX1, PRR13, HPSE, ANKZF1, LZTS3, CYP11B2, CRABP2, RTN3, DDX49, MLF2, CDC25B, NDRG1,
LTA4H, PMM1, RNF167, GIPC1, SHOC2, UNC119, MTMR6, TCAP, RNF25, NHERF1, PFKFB3, SPAG8, KDM5A, CYP46A1, KIAA0319, EDC4, DCAF6, CD180, DNTTIP2, FBXL6, MADD, GIT1, CIB1, UBTD1, TBPL1,
SLC8B1, GNS, IDH3A, KHDC4, LYSET, TSPYL5, ZSWIM8, OCEL1, ZNF671, UCHL1, SNAPC2, SPA17, ACAD10, ATP10D, CPNE7, ACP5, EPHX1, SLC22A6, TMEM40, ALKBH4, SIX1, TM7SF2, KRT3, TMEM127, MYT1,
LILRB4, IGFALS, SSPN, GPATCH3, DOK7, WIPI2, CHERP, SMIM29, COPS7B, IFI27, IQCE, KANSL2, FAM110D, STX5, LOC112694756, CRIPT, OAT, RTN2, DDN, ATG101, HDGFL3, EIF4A3, IRF9, SMTN, BBS7,
TRAFD1, GCA, CPLX3, RAB11FIP5, MAPRE3, AKAP8, UFD1, INTS12, PPP2R5B, CACTIN, SNAP25, AP5Z1, AP1B1, SAP30L, NRDC, DHX40, DBNDD2, IRF7, ZNF444, TPST2, ROGDI, BAHD1, ASAP3, PPIP5K1, SNTA1,
IER2, SIPA1, PIP5K1C, IER5, DAPK3, SLC36A1, WFS1, UBE4A, AATF, NAB2, KCNK10, ACOT7, GNL1, TTLL7, ARHGAP8, STX10, FAM193B, PIERCE1, TNFRSF13B, SRP54, ANAPC2, HIF1AN, TPCN1, NOTCH1, ENAH,
TIGAR, IZUMO4, GPN2, LIAS, GHR, TPM2, CSNK1G1, TPPP, RBM23, MT1X, GJA1, GPD1L, HOMER2, GOLGA2, NME7, GSDMB, ODF2, CTSZ, NXF1, MLF1, MAN2B1, FKBPL, BMPR2, OSTM1, GBA1,
ARPIN-AP3S2, BBS10, HDAC3, MICB, FAM114A2, ARL8B, BCCIP, PMS2, C2CD2L, ITGA7, KATNIP, FAM53C, MTERF4, ABHD17A, MT1E, HPCAL4, CABYR, IL3RA, PRSS21, INTS5, ERI3, CUL9, TRIM62, TTC1, TDRD7,
HSD17B14, SDHA, PICK1, GRINA, LAMC3, IRF3, ADGRF1, ADAMTSL2, CSPP1, RNF19B, ARAP1, TMEM41B, NFIL3, PRSS12, IST1, EML1, NCAPD2, SEMA3A, ATP6V1C1, ADRA2C, TBK1, TSPAN3, PPY, MFAP1, NPIPB6,
HLA-DMA, ARL3, TUBG2, ZKSCAN5, MARK4, OGA, PAFAH1B2, WRAP73, MYCBP, RPS26, LIMA1, ADIPOR2, CTBP2, PKD2L1, APBB3, NCAN, FOS, ATP5F1B, SSR3, PRR14, RAC2, ZMYM1, SMARCD2, MAP1LC3B, CLDN5,
PPM1G, MOAP1, MYO5A, ANKHD1, SPCS1, HERC1, CYTH3, SH3BP5, ZNF574, HPS5, LRCH4, ALDH9A1, ALX3, CDKN2D, DNAH7, IFI6, GALNS, SENP2, HBEGF, EFCAB14, TESK2, CMTR1, NBEA, SORBS1, FOLR3,
AP2S1, CEBPE, TLN2, ICMT, CRYM, PDCD6, SHC1, DGCR2, EFHC1, ZBP1, ARHGAP33, SDHB, NPL, MUC3B, BAG3, TOP6BL, ERCC2, DOK3, PLCG2, PER1, PNKP, RB1CC1, MTCH1, TCN2, ALPG,
CDH22, FAM131A, RSF1, MON1B, PORCN, MAP2K2, RER1, HSPBAP1, SIRPA, TBXA2R, FCGR2B, MTOR, DCAF10, CCDC85B, OTUD3, CEP131, BRF2, VAC14, OBP2B, PTDSS1, CISD1, NRBF2, PKD1, BIN3, CYTH2,
TRAPPC4, ARHGAP25, PTP4A3, SH2B1, STX12, SALL2, ZNRD2, VWA5A, CDK5, COPE, FERRY3, H2AB2, RNF216, NDUFS7, PSMD9, FBXO46, TSG101, RASAL2, METTL2A, GMPPA, SYF2, TJP3, ST6GALNAC4, AURKC, PHF7,
PSMD2, INTS1, MT1H, SYT12, IFT20, COPG1, DMPK, PAIP2B, RASA4, HSD17B10, CRY2, MEF2D, DNAJB4, CDC20, STAC, COMMD9, ZNF394, ETV5, DAG1, INPP5K, MTRR, NT5C2, TMEM120B, WFDC2, ACTR5,
POP5, GINS4, MPPED2, PALLD, PSENEN, NFKB2, JUP, ELMO3, GNA12, RAB6B, SH3D19, VPS35, SLC38A7, MRPS10, EMD, STARD3, CUBN, AAGAB, LILRB5, H2AC11, PCYOX1L, SLC61A1, ACAD8, GDAP2, OXCT2,
LRRC42, SPEF1, SUPT5H, FAM234B, TMEM80, ICAM1, ARMH3, EFNA3, ZNF586, TYW1, FUT7, UBN1, CELF3, KL, NDUFS8, UCP2, ARHGAP9, TWF2, RAB21, SLC52A2, H1-10, PCYOX1, TEX11, LDB2, DPP8,
STIM1

Decreased expression (752):
DSG2, HMGA2, SLC5A6, MYC, SLC35F2, ETFB, KEAP1, CRYZ, SLC25A13, CDKN1B, NFKBIA, ADI1, FOSL1, PGM1, DHRS7, PCCB, PLOD3, PCBD1, TRIB3, TLCD3A, TIMM9, GDF15, SCCPDH, ECH1, CNDP2,
RPIA, DCTD, CCDC86, IGF2BP2, B4GAT1, PSMG1, BDH1, CDK4, RRAGA, POLE2, PLK1, SUV39H1, TNFRSF21, DNAJA3, ITGB5, LSM6, PROS1, CCNA2, CDK1, FBXO7, FAIM, VDAC1, STAP2, PCK2, LRRC41,
UGDH, PDLIM1, NNT, MAPK13, ITIH2, FAT1, PGAM4, RAP1GAP, SOAT2, ENOPH1, TSPAN4, PPP2R3C, DECR1, PSMB10, FHL2, TPM1, PYCR1, TLE1, MICALL1, ASGR2, GTPBP8, APOB, LPGAT1, ERBB3, FIS1,
APOA2, AMBP, FGFR4, USP22, UBE2C, SPAG7, KANK1, LOC124907782, IGFBP1, NUP85, C5, AHSG, ZW10, SERPIND1, SENP6, GLOD4, MRPS16, SQOR, ANXA7, APOH, HSPD1, TMEM109, F5, MBNL3, FXN,
ACOT2, PAICS, PYGL, TCEAL4, MBL2, CNIH1, SERPINA7, ORM2, NETO2, CASP7, TMEM97, HADH, PECR, NR2F6, TEAD4, BIRC2, IFRD2, PHF2, PSAT1, INPP1, GNPDA1, A1CF, S100A13, MGST2, APOA1,
CRTAP, CPB2, RBM15B, ANXA6, CEBPA, MAPK1IP1L, ISOC1, MTF2, SCRN1, MAP7, ANP32B, SYPL1, ASPSCR1, ADSS2, CDK6, TRMT11, MRPL42, LMNB1, SMAD3, SERPINC1, NFE2L2, MRPS7, COPS7A, RBP4, GAS2,
PTPN3, SLC2A1, GSTO1, ANKRD10, PLEKHJ1, PUF60, CTSL, IARS2, TIMCC, NCK2, TP53, ASGR1, ABCG5, SERPINA1, HDAC2, SLC1A4, SORD, TSPAN6, SPIN2B, HTR1F, CASD1, GLRX, SLC2A2, SACM1L, BNIP3,
MAT1A, XIAP, ALDH5A1, ZHX2, ICAM3, PON2, HNRNPA3, PSMA3, SPTAN1, DICER1, SEC23A, RPS4Y1, OXCT1, PACSIN3, IL4R, GBE1, ALDH18A1, ITIH3, MBNL1, FGA, ENOSF1, MEX3C, TF, REEP5, SPRY2,
MTR, USP11, IARS1, SERPINF2, HEATR1, ERBB2, CCND1, MORC4, CARS2, MRPL19, ATIC, RNF128, TFDP1, PTS, CCNB1, TCTN1, RABEPK, HEBP1, HPD, ZBTB38, NEK3, ACSL6, IPO5, SIAH2, UBE2E3,
AGMAT, ITGAE, XPO7, UGT2B15, SUMO4, HSPE1, AURKA, TATDN2, GNAS, KYAT3, SPAG4, APOC3, OTUD4, IBTK, LGR5, STK25, FBF1, CTPS2, ASB9, COMMD10, SULT2A1, ACOD1, GOLT1B, GPX2, CYP2C9,
POLR2I, SINHCAF, VGLL4, ATP7B, SLC43A1, CMPK1, ALCAM, PDIA5, CHD1L, LOC102724594, MATN3, CHEK1, TOP2A, EML4, ATP5ME, FOXM1, TPGS2, MRPL12, AKT1, NRIP1, DUSP3, ORM1, IDE, CD99, MSANTD2,
ZBED1, RXRG, F9, DEAF1, TM4SF5, S100A9, ZNF274, SLCO4A1, CNPY2, NT5DC2, NOP14, MTTP, PRKAB2, UBQLN2, NUP54, RBMX, CA5A, PHACTR2, MAP3K4, HINT1, NR1H4, PRPSAP1, TUBGCP3, UBE2E1, NIPAL2,
AASDHPPT, NIT2, RBX1, SSUH2, TMEM123, TGDS, PATZ1, MAP4K5, NUP88, MSRA, FASTKD2, RIOX2, CHURC1-FNTB, APOBEC3A_B, TOR1A, ANKRD44, BMP4, FOXA2, NUBP2, RAD23B, FOXN2, ETS2, AIMP1, MINDY1, TRIM66,
HBQ1, ZNF32, HACD1, GBP2, TM9SF3, MRPS2, UGT2B10, PMF1-BGLAP, INAVA, CPNE2, GTPBP6, TMED5, TTF2, MZT2B, PFKL, NPC1L1, SMIM10L1, CERK, B4GALT6, ERLIN1, SRSF8, RCN1, ACOT9, PFAS, ZFY,
SHMT2, ARSL, FAM216A, EXOSC8, LYZ, TIMM13, TICAM1, RAB11FIP2, KCTD15, DEPDC1, SLC20A1, COL18A1, NID1, CAPN15, FGB, VTN, BGLAP, GPC3, CHPT1, UBA2, PRDX4, TSEN2, AKR1D1, MIS18BP1, TRIM58,
ECPAS, CTBP1, SDC2, DMAC2L, PSMC6, RCL1, PPP1R8, C8A, CCL11, SRP9, ACSS3, SERPINA6, CSPG4, CMAS, CKAP4, CTNNA3, COL2A1, KIF18B, MYO19, CCL15, NGRN, BORA, LSM5, PHF11, PDIA3,
LYRM1, TTLL12, RPS6KA3, FBXL4, TNPO1, BLVRA, MRPL58, SMC4, TNS3, NUP62, ACYP2, RCC1L, CPNE1, GUCY1A1, KLF3, ADORA2B, SPHK1, PCIF1, SOX5, STAG2, SLC2A10, ZMYND11, NDUFAF4, NSD2, NSMAF,
KIF15, MCM3, IGF2, IGSF1, CCR8, SLC7A5, ABL1, ATP8A2, ZZZ3, ABCC2, EPYC, RALGPS2, ABCE1, HGD, INHBE, NDUFB4, HOXB9, GRID1, ADTRP, FABP1, ATP5MC1, MIA, TM4SF1, ST6GALNAC2, CCDC59,
LTBR, VIL1, MGMT, FCN1, SLC6A9, TRIM10, SH3TC2, CLDN1, RNF43, QPRT, BARD1, PNO1, HSD17B11, MTA1, SNX17, TTR, HLF, PROX1, UFC1, FOXRED2, GNG5, KDELR2, SNX10, SERPINA10, TRIB1,
UBA5, PLOD2, WEE1, LAMC1, DNAJB14, TMEM33, ADGRA3, SLC35B1, GCHFR, CCNJ, TIMELESS, SGPP2, COX7A2, CASC3, AGA, ITIH1, ADH6, HILPDA, ECI1, SCAF8, FBXO5, NDUFA6, SRSF4, COA3, PDS5B,
APOM, TIA1, RBM7, IRAK1, PLIN2, PTPN12, NAB1, P4HA2, SSBP1, BRIP1, G6PC3, SGSH, MEPE, RAN, SLC10A1, LSM3, NDUFB2, PEG3, GNG4, STX8, ZIM2, TXNDC15, PUM3, FGG, MZT2A,
NIPSNAP3B, TXLNA, CCL16, COL9A2, LRRC61, URB2, NDUFC1, HMGB1, GAR1, FAM169A, VBP1, HMGN3, PIGP, TTC19, ALG5, EPS8L3, NFKB1, SLC7A1, ZFAND5, APOL1, TSHR, IL24, ABCB4, PTER, RFC3,
STAT6, VAV3, VRK2, CYP7A1, PKN2, ANAPC1, MTARC1, SERPINA4, LRIG3, SRPK1, NID2, CTDNEP1, CEBPG, LRCH1, SLC30A10, S100P, DLK1, ADGRG6, KRT18, ACAN, MANEA, ARHGEF5, SLC17A2, ANXA4, HKDC1,
UFL1, MCTP2, ATP5MF, CA9, TRAF1, AURKB, CYP1A2, OGFOD3, CCDC90B, ABCC6, NR1I2, PUS1, SMYD5, TCEAL1, MRPL24, ACTR3, TGFBI, GGH, SEPTIN8, EEF1E1, UGT2B4, C4BPB, STOML2, SLC17A9, RUNX2,
SREK1, UMPS, YAP1, TMEM260, MTHFD1, GLDC, HIF1A, ZFP69B, PSMD10, CFHR3, SNTB1, CPE, PPP4R3A, PLK4, SUCLG2, ENPP1, PHOSPHO2-KLHL23, HIPK3, CD320, RNASEH2B, DUT, VCAN, WDR33, NR0B2, S100A4,
MPDU1, CD36, CYP2C8, PHF14, SNRPE, SMARCE1, CSTF1, PPIP5K2, KPNA3, HDDC2, ZKSCAN8, ELOVL6, USP13, FMR1, RNF7, CDK5R1, MRPL23, USP12, LANCL2, GTF3A, SPATA20, FGL1, LRRC31, DNASE1L1, S100A1,
ANKRD34C, CNIH4, EIF2D, IGF2BP3, GYG2, RIPPLY3, PSMC3, CCDC177, QTRT1, ATF5, MRPL18, RPP38, TAPT1, RPP40, HNRNPDL, CTPS1, SLC27A2, HNRNPA2B1, HAO1, PSMA4, MLST8, CLDN16, GTSE1, ONECUT2, PEF1,
TCERG1, DRG2, IFNGR2, EIF4E, CYP3A4, FMO5, TJP2, GTF2H5, ALDH3A1, LDHD, USP7, HEXB, EXOC5, SELL, PSMA6, NLRX1, LECT2, CUL5, UGT2B28, PIGK, A2M, USP9Y, ADGRE5, CAAP1, LPIN2,
IL22RA1, MXRA8, UGT2A3, RABL6, COXFA4L2, GSTCD, ACOX1, GPA33, EPB41L4B, TXNDC5, NCSTN, PNRC2, PHF10, LARS2, SMAGP, C2CD2, PDCD2, ANXA5, GALE, CSE1L, FST, CLPX, PAH, MAPK6, AIDA,
NIPSNAP1, PHIP, KIF11, WNT3, SETD5, MAPKAPK5, TAF1D, TGFBRAP1, AMMECR1, ZWINT, ZMIZ1, POLR3E, TFB1M, HGSNAT, LUZP2, FAM20B, RELN, HPX, ZBED4, RFX7, RDX, LIN28A, MAP2K4, SV2C, NENF,
THOC7, FGFR3

Gene list: CRCGN012_HEPG2_24H:K07
vorinostat 20.01 um perturbation at 24 h in HEPG2 (Carcinogenome)
